Organism: Homo sapiens
Source: Harmonizome dataset LINCS L1000 CMAP CRISPR Knockout Consensus Signatures
Set type: gene perturbation
Association: gene-gene associations by differential expression of gene A following perturbation of gene B
Measurement: gene expression by L1000 assay

Increased expression (250):
SSBP2, EIF1AY, RPS4Y1, UCHL1, KDM5D, MAL, MGP, LAMP3, GPRC5A, CASP10, THBS2, CFB, FLRT3, LGALS13, LY86, IFIT1, ATF3, SPARC, C1orf54, DDX3Y, LGALS3BP, LPAR6, MSLN, RGS10, SNHG32,
OLFML3, BEX1, TNFSF10, TMEM255A, SCNN1A, LTA4H, CDH6, GNAS, NRIP3, SNAP25, C3, CFI, BAMBI, SYBU, VCAN, BTG2, ICAM2, BEX4, CDH1, ELOVL2, APOC1, SERPINF1, TXNDC9, ASCL1, HDAC9,
ITM2C, GYPC, SNX10, RTN1, DEPP1, KRT19, DNTT, ARHGAP15, GIMAP6, TRIM22, CCL20, HILPDA, ANXA1, PRKAR2B, SALL2, SPON1, ARID4A, ITGA4, TSPAN7, B3GNT2, NRN1, CAPG, MX1, CEP15, PNMA2,
TUBB2B, GAP43, ELOVL5, LRRC17, STMN2, CMAHP, SLC35E3, TSPAN31, GPR183, STK38L, CD38, SOX11, SINHCAF, PLN, RCBTB2, SMYD3, FEZ1, ST6GAL1, LMO3, FAR2, BCAT1, PROM1, OAS2, ZFPM2, CYP4B1,
TMEM35A, SELL, FRS2, PLAAT4, LYRM4, MLF1, CD99, FXYD5, RGS4, DPYD, PELI2, RETREG1, STIMATE, TMOD1, PTK2, BST2, DEFB1, PITPNC1, ATP1A2, OSBPL9, ANXA4, MEN1, NEFH, MUC4, IFIT3,
SFRP4, DOK5, CD86, OAS1, ARHGEF6, SLC2A3, OLR1, SMS, IGFBP5, RTP4, TADA2A, PLBD1, C7, EMP2, RLN1, SV2A, LAT2, PADI2, CCNG1, DNAJB4, ABHD11, ARMCX1, CLEC11A, RGS5, TREM2,
S100A9, HEY1, NREP, GNA13, RAP1B, SMYD2, USP9Y, CES1, SLPI, CPM, RNASE6, VAMP5, LGALS9, SELENOW, FXYD3, CD93, NRXN3, KRT18, WFDC2, DHRS9, CD48, HTRA1, EFEMP1, CCNB1IP1, CEMIP,
NEU1, CD300A, ITIH5, PLIN3, DIRAS3, TMBIM1, MZB1, IGBP1, OPHN1, MEF2C, MAGEH1, KCNJ16, TMT1A, AKR1C2, ANOS1, EVI2A, ECM2, PTN, LMO2, CHRDL1, LCP1, NUDT4, CLIC1, TGFB3, RAB8B,
TLR7, LCN2, COL5A2, C14orf132, ERGIC3, NDUFB5, MX2, NYNRIN, TSLIG2, SOD3, PNMA8A, CCK, MYNN, H2AC6, LHFPL6, MAP2K5, SLC25A12, LDB2, PEG3, NUDT9, PBX3, TIMM8B, FLI1, ITM2A, HERPUD1,
TSPAN1, ZBTB10, MFAP5, DDX11, AOC1, TP53I3, GEM, JPT1, ACAT2, UBE2L6, SP110, EMP1, SCN3A, IFI44L, IFI16, ASRGL1, TEK, PLCL1, IFT52, PAMR1, DDR2, MRPL48, LAPTM5, AHCY, TM9SF3

Decreased expression (249):
MAP7, NFATC3, CD40, TCN1, XIC, SERPINB5, CRISP3, CA2, GOLGA8A, TXLNA, KRT14, H1-0, MAP3K5, ELANE, GSTA1, PERP, DSP, SLCO4A1, CPS1, SMC1A, CXCL5, ARG1, NBPF10, KRT17, CALML5,
ACTN4, CST7, PILRB, HMGCS2, NOTCH2, MYBL1, NOTCH2NLA, ACTN1, PNISR, TFF1, GNA11, ASPH, SIRT3, SLC27A2, CLC, NEAT1, RBM26, BASP1, LYST, EPB41L4B, PPP3CA, SNAI2, AMDHD2, UGT2B15, TBX3,
S100P, GZMA, SLC6A8, PHACTR2, TARP, RRAGA, QPCT, TPD52L1, PLPP2, CPA3, DAB2, DSG1, ITGA6, CROCCP2, MARCKS, ACSL1, PLEK, PMP22, TLE1, IL32, KRT5, LUC7L3, FLNA, UBA1, COL6A2,
DDAH1, FUBP1, CXCL1, CGA, ACO1, PON3, RRS1, ANO1, PNN, SLC39A14, MMP9, P4HB, ANXA3, PRTN3, CALD1, ARHGEF12, DKK1, FCGR3B, DLG5, SULT2A1, CCNL2, CCL13, ALDOB, CCN3, NKG7,
CYP4F3, CDK5RAP3, TBL1X, DEFA4, TPSAB1, EREG, PRPF3, ANKRD11, MAEA, JMJD6, KLRK1, GOLGA4, TPD52, TSC2, MMP12, PPFIA1, PRKDC, NUSAP1, COL4A2, GZMH, PIAS3, F13A1, KDELR3, PRG2, CALML3,
GZMB, ANXA5, RPL10, KLF13, SRRM2, PLEC, GAA, FABP4, SLC16A6, CEP350, EIF3B, SCGB2A2, DSC2, PRDX2, CAMP, DDX3X, SPEN, CTBP2, TNS3, NPIPA1, AZGP1, ATP8B1, EDRF1, AADAC, ARAP2,
RUNX3, CEACAM8, HERC2, CEACAM1, SNRNP70, DVL1, NSUN6, UGT2B4, MOCOS, NAV2, ZDHHC6, HAUS3, PLOD2, PLA2G7, LONP2, BCOR, CDA, HMG20B, ZNF750, CSF2RB, SIK1, SOCS2, GNLY, S100A2, IKZF1,
ZZEF1, SCAF4, CBX6, SLC25A37, SDC3, HNRNPH3, FARSA, C1QA, ABCA2, AZU1, CXCL8, TRIM29, KLHL21, MPRIP, TMEM45A, TOB1, ALDH1L1, PALLD, CLK2, SGK1, LGR4, SOX9, SKIC2, KCTD5, FAM53B,
ZSWIM8, CYB5R2, PRF1, CXCL2, MAGEB2, EIF1AX, LYZ, PIP, ITK, EIF4G3, ARNT2, CD8A, IGHMBP2, COL7A1, BUB3, ACADVL, UGT2B28, F5, ZNF160, ANP32E, ELAPOR1, WDFY3, NCOA1, LOXL2, ARGLU1,
DKFZP586I1420, C4BPB, NFE2L3, CXCL9, NTRK2, SLC35D1, ALDH1B1, BLTP1, PKP1, PKD1P1, DSC1, NKTR, TENT4A, PAPSS1, NSMF, RHOF, SLC2A2, PLA2G4A, MARCHF8, CYP3A4, KRT1, AQP3, TPM2, ZNF281

Gene list: IL1RAP
interleukin 1 receptor accessory protein. Interleukin 1 induces synthesis of acute phase and proinflammatory proteins during infection, tissue damage, or stress, by forming a complex at the cell membrane with an interleukin 1 receptor and an accessory protein. This gene encodes the interleukin 1 receptor accessory protein. The protein is a necessary part of the interleukin 1 receptor complex which initiates signalling events that result in the activation of interleukin 1-responsive genes. Alternative splicing of this gene results in two transcript variants encoding two different isoforms, one membrane-bound and one soluble. The ratio of soluble to membrane-bound forms increases during acute-phase induction or stress. [provided by RefSeq, Nov 2009] (NCBI Entrez Gene Database, 3556)
Link: https://ncbi.nlm.nih.gov/gene/3556
